Organism: Homo sapiens
Source: Enrichr library RNAseq Automatic GEO Signatures Human
Set type: genes differentially expressed between conditions of a GEO RNA-seq study

Up-regulated or higher (250):
ABCC2, ABHD17C, AC012314.1, AC012314.2, AC012314.3, AC012314.4, AC012314.5, AC012314.6, AC092155.1, ACSL5, ADM, ADORA2B, AFAP1, AGPAT5, AIRIM, AK4, ALDH1B1, AP1S3, ARHGAP29, ARL4A, ARL4C, ATXN1, BCL2L11, BCL2L2-PABPN1, BEND3,
BHLHE40, BMP2K, BTG1, C3orf80, C6orf132, CABLES1, CAV2, CCDC86, CCDC88C, CD58, CDC42EP2, CDKN1B, CDPF1, CDR2, CENPBD2P, CH507-42P11.8, CHRNA7, CHST3, CLIP4, CMB9-22P13.1, CMTM7, CMTM8, COX20, CTD-2583A14.10, CUEDC1,
DCUN1D3, DHRS3, DHX32, DHX33, DNAAF2, DNAJB11, DNAJB9, DSC2, ECE2, EDNRA, EHF, EIF3CL, EIF5AL1, ELF3, EMP1, ENC1, EPS8, ERI1, ERRFI1, ETS2, F2RL1, FGF9, FGFBP1, FOXA1, FOXC1,
FOXF1, FOXO3, FRAT2, FSAF1, GAB2, GASK1B, GATA2, GCNT1, GOLGA5, GTF2A1, GTF2E1, HAS3, HCFC1R1, HES1, HHEX, HILPDA, HMGCR, HOXA10, HOXA9, HOXB8, HPS6, HRK, HTR7, ID3, INSIG1,
ITGB8, JAG1, JCAD, KBTBD6, KCNK5, KLF11, KLF4, KLF5, KRT80, L3MBTL3, LEMD3, LPAR3, LRAT, LRRC20, MAP3K5, MARS2, MBNL2, MCIDAS, MID1, MIMS1, MKX, MOCS3, MRPS23, MSMO1, MSX1,
MSX2, MTFR2, MTUS1, MYADM, MYC, MYEOV, MYO1E, NAA80, NANP, NAV3, NHSL1, NIP7, NR2F1, NR5A2, NRIP1, NT5DC3, NUDT19, NXT1, OSR2, OTX1, PALM2AKAP2, PARS2, PDE4B, PDP2, PINX1,
PKIB, PLD6, PLPP3, PLSCR1, PMEPA1, PNO1, POLR1G, POLR2J2, PPTC7, PRKAG2, PRR15, PRSS23, RAP2B, RBM14, RFFL, RGS2, RITA1, RND3, RNF128, RNF141, ROR1, RP11-140L24.4, RP11-435F13.2, RP11-545J16.1, RP3-461F17.3,
RPL10AP2, RPL41P2, SAMD11, SC5D, SDHAF4, SEMA3A, SEMA3C, SERBP1P5, SH3BP4, SH3RF1, SHANK2, SIX1, SLC16A6, SLC19A2, SLC35D2, SMAD3, SMAD7, SMIM11B, SNAPC1, SOCS6, SOX4, SPATA13, SPRY1, SQLE, ST3GAL1,
SYBU, TBC1D4, TES, TFAP4, TFB2M, TIAM1, TIFA, TIMM10B, TIPARP, TLE1, TM4SF18, TMC5, TMEM129, TMEM131L, TMEM177, TMEM223, TMEM97, TNFRSF21, TNFSF18, TNIK, TRIB1, TRIM2, TRIML2, TRMT10C, TRMT5,
TSKU, TSPAN5, TWNK, UBE2F-SCLY, UBE2H, USP36, VSNL1, WDFY1, WNT16, XBP1, XRCC4, XTBD1, ZBED2, ZBTB2, ZBTB45P1, ZNF485, ZNF500, ZNF566, ZNF57, ZNF587B, ZNF608, ZNF766, ZNF773, ZNF827, ZNRF3

Down-regulated or lower (250):
DNAJA1, RP11-134F2.8, MXD1, INKA2, CLK1, DCAF4L1, NUAK1, ZNF641, TNS4, STARD9, HERC1, MASP2, SYNJ1, GOLGA2P5, MAP3K12, DDB2, KLF2, ZNF862, SPTLC1P1, ZNF469, RPL39P5, DSE, ULK4P2, BMS1P2, HERPUD1,
MTRNR2L11, WDFY3, PHLDA3, TARBP1, NCOA1, RPL41, ZSWIM6, TPRN, CSNK1G1, RP11-10O17.1, DDX5, KBTBD2, KMT2C, JUN, RP11-1035H13.3, NCKAP5L, RP11-96L14.7, NABP1, AC096949.1, TMC7, HSPA1B, NEU1, ABAT, AL513122.1, NSD1,
C11orf52, CACNB3, CDKN1A, SRSF7, BTN2A3P, USF3, SMG1, GRIN2C, DMTF1, BCL9L, NBPF20, ARMCX7P, NFKBIZ, PCF11, KAZALD1, KCNN3, SERPINE1, PLAU, SQSTM1, KDM6B, ADCY6, NOVA2, BACE1, SSH2, QRICH2,
MAN1C1, POLH, PPL, HNRNPDL, CBX3P9, PGBD2, CSRNP1, ZDHHC11, ZFP36, CLSTN3, ENO3, CHD4, PLK3, APOLD1, RP11-96C23.11, SERPINB9, KMT2D, ZNF821, ARHGAP23, LMX1B, TAF1, RP11-201K10.3, DAPK1, LONRF2, TNFAIP1,
MEPCE, ATOSA, LIF, PPP1R15A, ZNF510, KHNYN, MTRNR2L1, TFAP2C, SLFN5, TET3, WTIP, BTN2A1, ITGAM, DNAJB1, SCN8A, USP34, EP300, RTL5, LRP1, DNAH17, RBP5, UBC, FOSB, DNAJA4, MAT2A,
CELSR3, CTDSP2, TUBA1A, MAP3K9, MYCBP2, MR1, WDR6, ATXN7L3, PI4KB, UQCRHL, HDAC7, EGR2, NFATC2, HERC2P3, MAP3K14, DDIT3, DNAAF9, RP11-561B11.2, OR51B4, CHD2, RP4-777O23.3, KCNC3, PPM1K, TRAM2, CIC,
FKBP11, IQANK1, NBPF14, POLR2A, RCOR2, ENO1P4, SERTAD1, ATF5, BIRC6, NPR2, HELZ, MDM2, NAGK, ARID1A, KIAA0513, PTAFR, BRD2, ZNF165, RP11-762I7.5, ING5, HOXC4, OSGIN1, DNAH10, RP11-468E2.4, PPM1D,
GTF2IRD2B, EPOP, TOB1, RANBP6, PLCXD2, AC240274.1, ZSWIM3, CYP4F25P, H1-0, APOBEC3F, CHRFAM7A, HSPA8, RGP1, WNT9A, ATF3, ACSF2, GDF11, WSB1, RP11-1280N14.3, RP11-22B23.1, ZNFX1, DCAF5, SPTAN1, TSPYL4, CRYBB2P1,
GAD1, RP11-110J1.2, HRH1, FSTL3, PLIN4, PSMC1P1, WNK1, PVRIG, AL135787.1, PPP1R10, ATOSB, INTS6, RHOB, AHNAK2, BTBD19, DYNLL1, SOCS3, PPARA, RP11-795F19.5, PEAK1, CKS1BP3, ARRDC4, AHNAK, ZNF318, POTEI,
JMJD6, PLEKHO2, HCFC2, FOS, VDR, TEP1, NBPF19, TMEM140, PRDM11, HIVEP1, RSRP1, AXIN2, TCTA, VIPR1, UBR5, ZNF654, NBEAL1, TTLL3, KMT2A, GFI1, EGR1, GUCY1B2, DLL4, ZBTB3, ONECUT3

Set: Effect Hct116 3Hr Cortistatin GSE65030 1
Study: GSE65030
